Set: MLN4924 73014187 human GSE30531 sample 2643
Species: Homo sapiens
Database: Enrichr library Drug Perturbations from GEO
Study: GSE30531
Set type: genes differentially expressed after treatment with a drug or compound
Resource: http://www.ncbi.nlm.nih.gov/geo/

Up-regulated or higher (324):
PFN2 COX7A2 ZWINT SDCBP TRAPPC4 RPL35 SNRPB2 GNE TSPAN13 MTHFD2 ERP29 SNHG6 SGK1 URI1 PXYLP1 CTPS1 PSME2 MRPL27 DUT TOMM5 YWHAQ DPM1 ATP1B3 XPOT NUCLEOLIN
TAF7 UAP1 PSMB5 ATP5MF CCDC86 UBE2D3 SRPX DUSP6 MEIS2 RBBP7 APEX1 SLC7A5 FOLR1 ALG8 CLK2 SNORD104 MMADHC RPS15 NBPF15 ITM2B NOP10 VDAC2 CEBPB MFSD1 RPS4X
IER3 TM9SF3 HERPUD1 SETP4 NCKAP1 ZW10 RPL9 RRM1 SMAGP H3-3B RAB10 HNRNPH1 LPCAT1 RPL34 COX8A SNRPG RPL8 DEK ATP1A1 MIR100HG RPS29 SNX3 PPT1 MT-ND3 RPS11
NDUFS3 H3P6 ARHGAP12 COPS5 RAD23B MLLT11 IER2 PMAIP1 AXL GPAT3 UBL5 LOC728825 MAT2B GADD45A CTHRC1 RARS1 LOC100507625 RFK CALM2 SPCS1 MICU2 YWHAB XAGE1B LAPTM4A HSPE1
CD63 GLRX5 NPTN PGAM1 KHDC4 YWHAZ CFAP20 THUMPD3-AS1 RPL30 COX16 HPRT1 SEC61B EIF2S3 JUN RAP1B IRF2BPL AP3S1 PDIA6 GLO1 MTCH2 ACP6 HNRNPC NEAT1 SNRNP27 HMOX1
RABGGTB YWHAE C11orf58 DDIT4 ERRFI1 PTBP1 IARS1 MAGED1 PKD1P1 HSPA8 C12orf75 TMEM258 PAICS RIC8A MIR21 CDK2AP1 RPS14P3 HOXB2 ANXA5 TCEA1 SNHG1 MRPS30 FLRT3 HDGF NARS1
MRPS24 FTH1 ZNF738 MT1H NOMO2 ACTN4 GTSF1 TAX1BP3 HMGN1 STRAP CKS2 HACD3 MRPS21 IARS2 MAT2A HSPA5 APP RPA2 B2M MT1F RPL22L1 TFPI2 CBX1 RUVBL1 PHLDA1
EIF4H PHLDA2 SF3B6 WDR82 NDUFA12 CWC15 BIRC2 CYCS NDUFAB1 BEX3 BAG3 TUSC1 AMIGO2 RPL38 HSPA1B HSPH1 CCN2 SUMO2 CHCHD3 PCF11 TM9SF2 FAM76B MORF4L2 COPS3 ZMPSTE24
RAB13 PPP1CC IL13RA2 WASF1 DCBLD2 HSPA1A UBR7 HLA-DRB1 UQCRFS1 CLNS1A YWHAG CHAC2 TXN PTGES3 RPLP0P6 ALG6 PCNA PSMD11 RPL19 PRDX6 FTH1P5 BANF1 PTMAP5 RPL36A LUC7L3
SEC11A SLC20A1 KIF20A CALR BZW2 UBE2E1 ABHD17C RGS2 EMP1 EXOSC9 GOLPH3 ALDH1A3 CCT6A RCAN1 NDUFA1 POLE3 EME1 SNHG19 RPL3 DUSP4 SLC3A2 RPL27A ATOX1 MORF4L1 HNRNPK
TPM3 TMEM123 RPL7L1 OPHN1 SUPT16H FBXO11 UHRF1 GPRC5A GABARAPL2 ATP6V1F MEA1 DYNLT3 CEMIP2 MT2A SLC25A5 KIFAP3 EXOSC8 PFKFB3 PLIN2 NQO1 HMGN2 KRT10 LBR SMIM20 ZNG1A
TMSB10 CNN3 VDAC3 SELENOW RPL4 CAPZA1 TMEM14A ACLY GMNN UBE2N UQCRQ TMA7 SMNDC1 RPL10 SMS PRPF19 DNAJB1 COLCA1 COX7A2L RRM2 KTN1 GAS5 DCAF6 GCLM CRYZ
RTN4 CHMP5 RPL37A MORF4 TEX30 RCN1 NUP35 TNFRSF21 PFDN2 SH2B3 COX7C MANF RPL26 ORC6 SERPINE2 PARK7 RBMX EMP3 HNRNPA1P10 NDUFB9 RPL39 HIF1A RPL36 HLA-DPA1

Down-regulated or lower (276):
AAMP ABCB10 ACTG1 AGAP10P AMZ2 ANXA1 AP1S1 ARMC1 ARPC3 ASF1B ATP5F1B ATP5IF1 ATP5PF ATP6V0B ATP6V0C ATP8B1 BABAM1 BCL9 BOLA3 BRMS1 BTF3 CAMLG CAPNS1 CCDC12 CCN1
CCNB1 CCT7 CDC20 CDC37 CENPM CFL1 CHCHD1 CIAO2A CLIC4 COX14 CPSF4 CT45A1 DBF4 DBI DCPS DCXR DDB1 DDX1 DDX39A DDX3X DDX46 DDX47 DKK1 DYNLL1 EBNA1BP2
ECHS1 EEF1A1P9 EEF1B2 EI24 EIF2A EIF3I EIF3L EIF4A3 EIF4EBP1 EIF5A EIF6 EMG1 ENO1 EPRS1 ERH ERLIN1 FIS1 FTL FTSJ3 GANAB GGCT GLB1 GNAI2 GSTP1 GTF3A
H2AZ1 H4C3 HADHB HLA-B HLA-DRB5 HMGB1 HMGB2 HMGXB4 HSBP1 HSP90AB1 ID1 ID3 ILF2 ILK IMP3 IMPA1 ITPA KARS1 KIAA0894 KIF2C KPNA2 LAMTOR1 LAMTOR5 LAP3 LASP1
LGALS1 LINC01419 LRRC47 LSM7 MAD2L1 MAD2L2 MAGEA1 MAGEA3 MAGEA5P MAGEA6 MANSC1 MAPRE1 MED10 MIR4435-2HG MPHOSPH10 MRPL17 MRPL24 MRPL32 MRPL33 MRPL36 MRPL58 MSN MT-ATP6 MT-CO1 MT-CO2
MT-CO3 MT-ND6 MT1HL1 MTHFD1 NAA20 NACA NACA4P NAT10 NDUFS6 NOB1 NOP56 NPIPB5 NPM1 NSUN2 OVOS2P PABPC3 PABPC4 PARN PCID2 PDCD10 PDHX PDLIM1 PDPR PEBP1 PFDN1
PFN1 PHB2 PHC2 PIH1D1 PLAT POLR3K POM121C PPA1 PRC1 PRDX4 PREB PRMT1 PSMA2 PSMA4 PSMB6 PSMC3 PSMC5 PSMD1 PSMD8 PTMA PTPN12 PTS RAD21 RAD23A RAN
RANBP1 RBM3 REEP4 REEP5 RILPL2 RPL10A RPL11 RPL12 RPL13AP6 RPL18 RPL18AP3 RPL21 RPL23A RPL23AP32 RPL24 RPL26L1 RPL28 RPL29 RPL32 RPL36AL RPL41 RPL5 RPL6 RPL7 RPLP0
RPLP1 RPLP2 RPP25L RPS13 RPS15A RPS18 RPS2 RPS20 RPS26 RPS27 RPS3 RPS4XP6 RPS6 RPSA RUMY4 RUVBL2 S100A10 S100A11 S100A16 S100A2 SEC13 SEC61G SELENOF SEM1 SH3BGRL3
SHLD2 SLC12A7 SLC25A3 SLC26A11 SLC34A3 SLIRP SLX1B SMC2 SNRPA1 SNRPB SNRPF SPARC SPDL1 SRSF2 STX17-AS1 SYAP1 TENT4A TERF2IP TIMCC TIMP1 TIPARP TMEM126B TMEM147 TMEM14B TNFRSF12A
TOMM20 TOMM7 TSR1 TTC19 TUBA1B TUBA1C TUBA3D TUBB2A TUBB6 U2AF1 UBA2 UBA52 UBB UBC UBE2C UBE2Q2 UFC1 UFD1 UQCRH USP11 WBP11 WDR77 XRCC6 YBX3 ZCRB1
ZNHIT3
